Set: BRD-K49630153_NCGC00183226-01_MCF7_24.0_h_10.0_um
Species: Homo sapiens
Database: Harmonizome dataset LINCS L1000 CMAP Signatures of Differentially Expressed Genes for Small Molecules
Set type: small molecule perturbation
Association: gene-small molecule associations by differential expression of gene following small molecule perturbation
Measurement: gene expression by L1000 assay

Increased expression (59):
1060P11.3 A2M ABCA1 ALDH5A1 ASNS ATF4 CD44 CD9 COL11A1 DDIT4 ELANE EREG FAM171A1 FOSL1 GADD45A GDF15 GPM6B GRB10 H2AC6 H2BC8 HMOX1 HOMER1 IER5 IFRD1 IGHM
IGKC JAG1 KLHL21 LAMC2 MS4A3 MT1F MT1G MT1H MT1HL1 MT1X MT2A MTUS1 NMU OLFM4 PCDH9 PFKFB3 PHGDH PHLDA1 PKD1P1 PRR7 PTN RAP1GAP RPS6KA2 SERINC5 SLC7A11
SNAI2 SPRY2 TPM2 VAMP1 VEGFA YARS1 ZIC1 ZMYND8 ZNF91

Decreased expression (68):
AKR7A2, AP5M1, ATP6V1D, C1GALT1C1, C1R, C1S, CAPZA2, CD200, CD47, CDK1, CDK2, CDKN2C, CGRRF1, COX17, CXCL12, CYB5A, DNAJC12, EAPP, ESR1, FEN1, FXYD3, GATA3, GINS2, GLO1, GLS,
GSTA1, H2AX, HILPDA, IFIT1, IMPA2, LMBRD1, MANSC1, MAP7, MED21, MINDY1, MREG, MSMO1, NHERF1, PCNA, PGAM1, PGK1, PGRMC2, PSMD10, RASGRP1, RNASE4, SDHC, SELENOT, SLC27A2, SPDEF, TCN1,
TFF1, TFPI2, TGFBR3, TMED10, TMEM106C, TMEM14A, TOP2A, TPD52L1, TRAPPC4, TSPAN13, TSPAN6, UBE2A, UBE2C, UBR7, UGCG, WEE1, XBP1, ZWINT
